# LJP006 PC3 24H-BI-2536-0.37

Organism: Homo sapiens
Source: Enrichr library LINCS L1000 Chem Pert
Set type: genes differentially expressed after treatment with a drug or compound
Resource: https://clue.io/

Up-regulated or higher (72):
- MYO1B (myosin IB)
- TOB1 (transducer of ERBB2, 1)
- AREG (amphiregulin)
- RRBP1 (ribosome binding protein 1)
- KIF5B (kinesin family member 5B)
- FLRT3 (fibronectin leucine rich transmembrane protein 3)
- MT1F (metallothionein 1F)
- KLF10 (KLF transcription factor 10)
- CCN2 (cellular communication network factor 2)
- DNAJC6 (DnaJ heat shock protein family (Hsp40) member C6)
- STXBP1 (syntaxin binding protein 1)
- DST (dystonin)
- DSP (desmoplakin)
- LAMB1 (laminin subunit beta 1)
- GAB2 (GRB2 associated binding protein 2)
- APOBEC3B (apolipoprotein B mRNA editing enzyme catalytic subunit 3B)
- AKAP13 (A-kinase anchoring protein 13)
- POLG2 (DNA polymerase gamma 2, accessory subunit)
- SOX9 (SRY-box transcription factor 9)
- TPST2 (tyrosylprotein sulfotransferase 2)
- DDX3Y (DEAD-box helicase 3 Y-linked)
- EIF1AY (eukaryotic translation initiation factor 1A Y-linked)
- LUC7L3 (LUC7 like 3 pre-mRNA splicing factor)
- ANKRD11 (ankyrin repeat domain 11)
- ATP1B1 (ATPase Na+/K+ transporting subunit beta 1)
- HDAC6 (histone deacetylase 6)
- SCGB2A2 (secretoglobin family 2A member 2)
- HEPH (hephaestin)
- BLNK (B cell linker)
- CLIC5 (CLIC family member 5)
- OPN3 (opsin 3)
- MAGEA3 (MAGE family member A3)
- UBXN4 (UBX domain protein 4)
- GAGE3
- FGB (fibrinogen beta chain)
- MIR22HG (MIR22 host gene)
- TOP1 (DNA topoisomerase I)
- LEFTY1 (left-right determination factor 1)
- KDM5D (lysine demethylase 5D)
- RBBP6 (RB binding protein 6, ubiquitin ligase)
- SRRM2 (serine/arginine repetitive matrix 2)
- SFRP1 (secreted frizzled related protein 1)
- ATRX (ATRX chromatin remodeler)
- PEG10 (paternally expressed 10)
- WIPI1 (WD repeat domain, phosphoinositide interacting 1)
- MT1G (metallothionein 1G)
- GLG1 (golgi glycoprotein 1)
- NEFM (neurofilament medium chain)
- CYP1B1 (cytochrome P450 family 1 subfamily B member 1)
- CDH17 (cadherin 17)
- CRISPLD2 (cysteine rich secretory protein LCCL domain containing 2)
- RBM25 (RNA binding motif protein 25)
- IKZF1 (IKAROS family zinc finger 1)
- NR4A2 (nuclear receptor subfamily 4 group A member 2)
- TUBB6 (tubulin beta 6 class V)
- NEFH (neurofilament heavy chain)
- MMP1 (matrix metallopeptidase 1)
- NEFL (neurofilament light chain)
- FYN (FYN proto-oncogene, Src family tyrosine kinase)
- WT1 (WT1 transcription factor)
- CEMIP2 (cell migration inducing hyaluronidase 2)
- SHANK2 (SH3 and multiple ankyrin repeat domains 2)
- GNA15 (G protein subunit alpha 15)
- PDPK1 (3-phosphoinositide dependent protein kinase 1)
- H2BC21 (H2B clustered histone 21)
- CDKN1A (cyclin dependent kinase inhibitor 1A)
- CADM1 (cell adhesion molecule 1)
- CDH1 (cadherin 1)
- UGT2B17 (UDP glucuronosyltransferase family 2 member B17)
- FAM171A1 (family with sequence similarity 171 member A1)
- FAM50A (family with sequence similarity 50 member A)
- AP3D1 (adaptor related protein complex 3 subunit delta 1)

Down-regulated or lower (78):
LIPA, KCNJ15, FABP4, LYZ, IL1B, SORBS2, IGFBP3, IFITM1, SEL1L3, ABLIM1, NIBAN1, JADE2, CXCL8, HS3ST1, PLAC8, HOXC6, ZHX2, PSPH, LY6E, FSTL1, DIXDC1, SSPN, IFIT5, SPP1, MCM3,
CD52, IFI44L, RSAD2, STEAP1, SRSF7, ALDH3A2, BST2, MXI1, IFITM3, PXMP2, DHRS3, MSH6, RARRES2, TNFAIP6, SOX4, ISG15, WNT5A, S100A4, PTGS2, MYC, ADIRF, CFH, ELOVL6, CDKN2C, RGS5,
CCNE2, IL1R1, PSMB8, SLC47A1, PDGFD, DEPP1, COL1A2, CXCL6, IFIT1, C3, B3GALNT1, STS, PSMB9, PLAAT4, BHLHE41, HERC6, MX2, PRDX2, PRKCH, ALOX5AP, HBB, ZDHHC6, IFI44, TRIM16, RPS11,
CYB5A, SPRR3, IFIT3
